# APTX (DataSet_04_069)

Organism: Homo sapiens
Source: KnockTF
Method: differential expression after knockdown or knockout of a transcription factor or cofactor; direction is not given

Most changed genes, in the source's order (500):
TMOD4 ABI3BP LOC100132215 HECW2 FAM170A CARD16 CATSPER1 NHS LAMA2 IL2RB PPEF2 CCDC110 CNDP1 NAV3 CALB1 HK3 ZBBX PLD5 OSBPL1A RASL12 CSF1R ALDH3A1 GFPT2 ADH1C SLC4A8
CELF4 WDR93 HOXB7 SNORA61 USH1C CYP46A1 ADAM28 PDZD4 CCL22 C1orf21 PROK2 MMP10 REEP1 MYBPC2 FGD2 GNA14 PKD1L1 EML5 PXT1 LOC613038 MAP6D1 ATP2C2 PNLDC1 AGXT2 ACOT12
TTTY10 CNTN1 PAPLN RGR GPM6A EDIL3 TPRXL FOXD2 RHD OR2H1 PCDHA1 ANKK1 CDH23 PIGR PSG9 MTRNR2L8 ANKRD44 CELF2 ACTL6B MCF2 CYTIP ASPHD2 ANXA1 PPP1R1A CAGE1
MYOZ3 LINC02908 CSMD1 SLC35F3 ROBO2 PRB3 PCDHB3 ARHGAP22 CD79B CASQ1 ARHGEF33 SACK1E GRIK5 SOD3 UNC5A DLGAP3 BTN1A1 GABBR2 LMAN1L HEYL CCDC144A TDRD6 SPATA31J1 LOC344967 PPAN-P2RY11
PDE8B PRDM8 EPHB2 CIMIP2A COL10A1 ADAMTS17 CST4 NRXN2 SPOCK1 OR5B12 NHERF4 HIGD2B SAMD11 PRKCH EFCAB5 TREM2 DPYSL3 ATP2A3 FABP6 TNFRSF1B LAMB4 PTPRZ1 FASLG TSHZ3 ZSCAN10
COL5A1 GCM1 ARHGAP24 FAM171B ANO4 RAB3C NRG1 AKNAD1 RIC3 GSDMA CX3CR1 BDKRB2 KCNS3 KRT13 FUT9 OVOL1 UGT8 GOLGA8G SATL1 AQP12B MME CHIC1 CCNI2 EVPLL ANKRD36BP2
ADAM21P1 OR2AE1 RNASE2 FAM95B1 DLEC1 CYP26A1 NFATC1 ECHDC3 ATOH7 DISP3 CELA3B CTNNA2 IL12RB2 CDH9 ADCY4 LRRIQ1 PRKG2 PTPRO HDX EMB KCNK4 GABRD TPSB2 DCHS2 NECAB2
SCG3 FRMD1 SCN4A SATB1 HBA2 RFTN1 TPTE2 SAMD13 ADAMTS16 FAM81A TMEM40 COL13A1 TSPAN32 GABRA3 DHRS9 IPCEF1 POU4F3 CECR2 VSX1 RSPO4 ATP1A3 TLX1 SELPLG IL36R MATN4
IFI44L PRDM5 SYCP3 DUOXA2 DISP2 INA KCNJ1 GOLGA8F CHODL PLCL2 GRIA1 SLC6A1 CACHD1 TNNI1 KCNJ3 PRSS12 TNFRSF11B LDHC GPR183 ZNF354C FOXE1 ABCA13 RGMA NCF1B GRID1
NRAP KRT40 PCDHA9 KRTAP2-2 HEPN1 RIMBP3B DCST2 RAB25 MCTP1 MAGEA2B KRTDAP BEX5 TCF24 SEMA5B RLN1 PELI2 RAB19 SLC13A4 SFTPA2 MRPL30 H2AC17 TLCD3B CD274 FSTL5 LOC100133920
IL12RB1 CACNA1G CACNA2D2 SIPA1L2 EPB41L4A RSAD2 CFHR5 GRIP1 PITX2 CXorf58 EPHX4 MEIOC CTNNA3 C1QL4 LYPD6 C2CD4A FAM153CP TWIST2 PCDHGC5 HCST GAD1 FLJ13224 UTS2R GNA15 PRUNE2
GALR3 GRHL3 CXXC4 CRYBB2 RNASE10 SAP25 HSPB6 PDGFD PRKCG MYCBPAP GABRR2 CALHM2 MIR646HG ALOXE3 PPIL6 ZNF229 TP53AIP1 NOVA1 PAGE2B MRAP CFH SLC4A1 WAS GPM6B SYT1
ATP2B3 HOXA9 NKG7 ATP6V0A4 HYAL4 CXCL12 ALOX12 MYH1 CLEC4A TNNI3K SOHLH2 PI3 TSKS FUT5 RNF17 NTS ENTREP1 NIBAN1 CYP1B1 FHAD1 C1orf94 SUSD4 GPR17 KLHL35 FAM124A
EDNRA PROM2 OTOA NAT2 CLSTN2 PLA2G2F LYPD5 ALPI TM4SF18 LINC01600 SLC18A2 FRMD7 TTC16 DPEP2 NLRC3 EMX2 KISS1 KSR2 OR1L8 ECEL1 SCG2 TMEM151B THBD HCLS1 ANKRD20A2P
NPB LSAMP FFAR3 SPACDR RASA3 PCLO LINC02875 ANGPTL5 DAZ1 ANKRD35 OR1F2P OR2L2 PCDHA2 MUC12 NPY6RP LOC153910 PSG2 PCDHGC4 PCDHGA12 MAGEA9B CPA4 SYT13 ICA1 MFAP4 PSORS1C1
HAPLN4 DRD4 CDKL4 GOLGA6B SCGB2A2 GLI1 FA2H AMH PDX1 TRIM55 RSPH10B DDX60 SPP2 XG NCAN LYSMD2 ADCY10 BEND6 IL31RA DNAAF8 RPSAP52 ODAD1 LGALS14 NRSN1 CAMKV
SNORA47 TSSK3 SLC22A13 NAALADL2 TG LDHB EGR2 FFAR2 BLK MMP7 ZNF474 GARIN2 UBQLNL PAX9 TNF TNFRSF6B ANKRD20A1 HLA-DOA GLYATL1 KLRC2 LRAT HSPA12B CYP4A11 ADH1A DNM3
WLS FAM151B PEDS1-UBE2V1 ANO2 VWDE PARP8 CPNE7 CFHR1 FKBP6 CUBN C9orf153 FAM149A EXTL1 NSUN7 ANOS1 GRAMD1B CHRNA3 SEPTIN3 DLX5 CBFA2T3 PLVAP MYH11 CGA POU2F3 RHBDL3
ADPRH TMEM86A DNAI3 TC2N CTRB1 MYO7B PTGER4 PCSK1 STX19 GALNT9 KLHL33 TMPRSS11B ERC2 ANKRD34B DACT3 HLA-G GCGR MAGEA3 PSG7 PSG1 LILRA2 ARMS2 IL33R FBXL13 SOHLH1
HRCT1 CTRB2 OVOL2 NHLH1 NCAM1 SERF1A FOXP3 ITGAM ZNF320 FXYD1 RAB34 NXF3 RUFY4 LOXL1 SAA2 DNAH3 SNORD22 CSN1S1 DUOX2 PGAM2 ARID3C TCAM1P PCDHGA3 CELP LHB
